Organism: Rattus norvegicus
Source: Enrichr library DrugMatrix
Set type: genes differentially expressed in rat or human cells and tissues after a compound
Resource: https://ntp.niehs.nih.gov/drugmatrix/

Up-regulated or higher (311):
Abhd14b, Abhd8, Acadm, Acsl1, Acta2, Acy1, Adh4, Adi1, Adora3, Adra2b, Adtrp, Agt, Aifm1, Ak2, Akr7a3, Alas1, Aox1, Apoa2, Apoa5, Apoc1, Araf, Asxl1, Atp5f1d, Atp5mc1, Atp5mc3,
Atp5mf, Baat, Banf1, Bcap31, Bola1, Bola3, Bri3, Btf3, C3, C4bpa, C9, Ca5a, Calm2, Canx, Capn15, Cbs, Ccs, Cdc42, Cdh1, Ceacam1, Cebpa, Ces1c, Ces1e, Cfi, Cfl1,
Chpt1, Cldn3, Clta, Clu, Comt, Comtd1, Cops9, Cpq, Cpt2, Crot, Csad, Csrp1, Cstb, Ctdsp1, Cth, Ctsc, Ctsd, Cxcl12, Cyb5a, Cyp2c6, Cyp3a18, Cyp3a23-3a1, Cyp4f6, Cyp51, Cyp7a1,
Cyp8b1, Dapk1, Dcxr, Ddc, Ddx27, Decr1, Dhtkd1, Diaph1, Dph3, Dpys, Ebp, Ebpl, Eci3, Eef2, Ehhadh, Ei24, Eif3g, Eif3h, Emc3, Enpp2, Ephx1, Esd, Etfb, Faap24, Fabp1,
Fads1, Fam162a, Fbxw5, Fgb, Fgf9, Fmo3, Fmo5, Ftcd, Fth1, Fzd5, G0s2, Gabarap, Gc, Gcgr, Gch1, Gclc, Gclm, Gjb1, Glod5, Got2, Gpat4, Grhpr, Gsta2, Gstm1, Gsta3, Gstt1,
Gstt3, Gtf2h5, Hacl1, Hadhb, Hao2, Herpud1, Hexa, Hibadh, Hmg20b, Hmgcs1, Hnrnpm, Hsd17b12, Hsd17b2, Hsd17b6, Hspa8, Hspb8, Hspe1, Ibsp, Icam1, Id2, Idi1, Immt, Inhbe, Irf9, Isca2,
Isoc2b, Itgbl1, Itih3, Jade1, Kdelr1, Pnp, Kynu, Lamp1, Lamtor2, Lamtor4, Lcat, Litaf, Lonp1, Macrod1, Manf, Map2k5, Masp2, Mbl1, Mfn2, Mgmt, Mgst1, Micos10, Mif, Mlycd, Mrpl53,
Mrps14, Mrps16, Mrps18b, Mrps5, Msmo1, Myh9, Ndfip1, Ndufa5, Ndufs2, Ninj1, Nit1, Nlgn2, Nme1, Nqo1, Oas1k, Orm1, P4hb, Pabir1, Papss1, Pcyt2, Pdcd6, Pdcd6ip, Pecr, Perp, Pgk1,
Pgrmc1, Plg, Polg, Pon2, Pop5, Popdc2, Ppa1, Ppdpf, Ppp1ca, Ppp4r3a, Prdx1, Psma5, Psmb10, Psmb9, Psmd2, Psmd9, Psme1, Puf60, Rab11b, Rab5if, Rad23b, Ran, Rbis, Rbm8a, Rcl1,
Rdh16, Reep6, Retsat, Rfc2, RGD1561181, RGD1564906, RGD1565157, Rida, Rnasek, Rpl39, Rps10, Rps11, Rps19, Rps3a, Rps5, Rps6, Rps8, Rpsa, Rraga, Scn4a, Sdc2, Sdf2l1, Sdf4, Sec23b, Selenbp1,
Selenop, Selenow, Serpina10, Serpina11, Shmt2, Sigmar1, Slc22a1, Slc22a18, Slc25a10, Slc25a20, Slc25a3, Slc27a2, Slc38a3, Slc38a4, Slc3a2, Slc46a1, Smad5, Sod1, Sorbs1, Srsf11, Stac3, Stard10, Stbd1, Stmp1, Suclg1,
SULT1C1, Sult1e1, Tacr1, Tarbp2, Tars1, Timm10, Timm13, Timm17b, Tmbim6, Tmem14c, Tmem205, Tmem223, Tpcn1, Tram1, Trap1, Tsc22d1, Ttn, Tuba1b, Txn1, Ube2l6, Ugdh, Ugp2, UGT1A6, Ugt2b15, Ung,
Uqcrh, Usp18, Usp5, Vdac2, Vps29, Vtn, Wdr12, Xylb, Ywhag, Ywhah

Down-regulated or lower (289):
A2m, Aadac, Abca8a, Abcb11, Abi1, Abtb2, Acaa2, Acad8, Acadl, Acadvl, Acly, Acp2, Acsl4, Acss2, Adamts1, Adamtsl4, Adh1c, Adipor2, Adora1, Ahcy, Akap4, Akr1a1, Alb, Alcam, Aldh3a2,
Amfr, Ammecr1l, Ang, Ankrd13c, Apcs, Apoa1, Apoe, Arcn1, As3mt, Asgr1, Tat, Atp5f1a, Atp5f1c, Atp5mc2, Atp6ap2, Avpr1a, Bach1, Bckdhb, Bkgd, Bsg, C13h1orf115, C18h18orf32, C1h11orf58, C1qa, C4bpb,
Ca3, Cavin3, Ccdc47, Ccdc80, Ccl6, Cd14, Cd302, Cd74, Cd8b, Cdo1, Ceacam9, Cela1, Cept1, CES5, Cisd1, Clk4, Clpx, Cnppd1, Cops4, Cox7b, Cp, Cpb2, Cpn1, Crem, Ctss,
Cyp17a1, Cyp1a1, Cyp1a2, Cyp2a2, Cyp2c11, Cyp2c22, Cyp2f4, Ddhd1, Depp1, Derl1, Dnase1l3, Uox, Dpyd, Dus1l, Echdc1, Echdc2, Echs1, Eef1b2, Egfr, Eif4g2, Eif5, Emc10, Enpp3, F10, Fabp7,
Fahd2a, Fasn, Fbxo7, Fbxo9, Fcgrt, Fcna, Fetub, G6pc1, Gbe1, Gck, Gdi2, Gemin6, Gjd2, Gk, Glul, Glyatl2, Gnmt, Gnpnat1, Gpha2, H1f0, Haao, Hal, Hmga2, Hmgn1, Hnrnpk,
Hp, Hprt1, Hrg, HSD3B, Hspb3, Id3, Ifrd1, Inmt, Inpp5b, Insyn1, Itm2c, Kat2b, Kcna2, Khk, Klc4, Lage3, Lamtor1, Ldha, Lhpp, Lias, LOC120101643, LOC682398, Map4k3, Mat1a, Mcee,
Me1, Mfsd2a, Mgat4b, Mpc1, Mrfap1, Mrpl15, Mrpl32, Mrps28, Mtarc1, Mtarc2, Mtch2, Myo9a, Ndufb11, Ndufb7, Ndufb8, Ndufv2, Nedd4, Nedd8, Nek7, Nfib, Nipsnap3a, Nme2, Nrbp2, Nrep, Nsdhl,
Nupr1, Osbpl9, Osgin1, Pacc1, Pah, Pccb, Pck1, Pemt, Pfkfb1, Pgap6, Phb2, Plau, Plpp3, Pmvk, Pnrc2, Pon1, Prdx4, Prelid1, Prkd3, Prodh1, Prodh2, Prph, Prpsap2, Psma2, Psma4,
Psmb7, Psmc2, Pth2r, Pttg1ip, Rab29, Rab38, Rack1, Rarres2, Rbbp7, Rbp1, Rcbtb2, Reln, Rita1, Rnf10, Rpl10, Rpl12, Rpl18, Rpl23, Rpl32, Rps15, Rps17, Rps20, Rrp7a, RT1-Da, S100b,
Samm50, Sar1b, Sc5d, Scarb1, Sdhb, Selenof, Sephs2, Serbp1, Serf2, Serp1, Serpina3c, Serpina3m, Serpina3n, Serpind1, Serping1, Sert1, Slc17a5, Slc25a30, Slk, Slpi, Smpd1, Sparc, Spp2, Sptbn1, Sqor,
Srd5a1, Srrm2, Srsf5, Stt3b, Sub1, Sult1a1, Sult1c2a, Swi5, Sypl1, Tgoln2, Timm8a1, Tln2, Tmed7, Tmem176a, Tmem50a, Tnfrsf9, Tpt1, Tsku, Tst, Ttc1, Tubb4b, Txndc12, Txnip, Tyrobp, Uba2,
Ube2b, Upb1, Uqcrc2, Urod, Use1, Uso1, Vkorc1, Vps51, Washc3, Xpo7, Zc3h15-ps3, Zfand6, Zfp354a, Zfp36l1

Gene list: 4-Nonylphenol-200 mg/kg in Corn Oil-Rat-Liver-1d
